Organism: Homo sapiens
Source: CM4AI KOLF21J CRISPRi Gene Perturbation Atlas, Harmonizome

Up-regulated genes (220):
ACSL5, ACSM2A, ADAM2, ADRA1B, AGTPBP1, AJM1, AKR1C2, ALDH1A1, ANKK1, ANKRD30B, ANKRD63, APOC2, AQP2, ARR3, ATL2, ATP6V0E2, B3GALT2, BICDL1, BTG4, BTN2A2, BTNL9, C11orf16, C19orf67, C7, C8G,
CACNG3, CCDC14, CCDC166, CCDC40, CCER2, CD24, CD52, CEACAM6, CEBPA, CFAP206, CHRND, CIMAP1B, CKAP4, CKMT1A, CLCNKB, CLDN9, CLIC3, CMTM1, CNTFR, COL6A5, CPHXL, CRELD2, CRYBB2, CSTF2T, CTNNA3,
CTXN2, CXCL16, CYP3A5, DISP2, DMTN, EEF1A2, EFCAB3, ELAC2, ELAVL4, EOLA2, EPHX3, EPO, ETV7, EXOSC8, F2RL2, FAM237B, FGF4, FMR1NB, FUT6, GBX2, GDF10, GLT6D1, GLYAT, GLYATL1B, GMFG,
GNAT3, GPR155, GSPT2, HDHD3, HHATL, HLA-DRB5, HMGB2, HSPB9, IDO2, ISL1, KANSL2, KCNJ15, KCNJ9, KCNK4, KCNN4, KRT222, LAMP5, LBX2, LCN12, LDB1, LEP, LGI1, LHB, LMO3, LRRC24,
LRRC46, LRRC72, LRRD1, LRRIQ4, LTK, LYLDT1, MAFA, MAGIX, MALT1, MORN5, MSMP, MSX2, MYADML2, MYF5, MYMK, NAA11, NCF1, NDP, NDUFA2, NELFCD, NHLRC1, NIM1K, NMUR2, OASL, OCSTAMP,
OLFML1, OR2A42, OTUD6A, P2RX3, P2RY2, PARD6G, PCDHA10, PCDHGA11, PCDHGA3, PCLO, PEAR1, PET100, PFDN5, PGA3, PHF24, PHOSPHO1, PIRT, PLAAT5, PLAUR, PLIN1, PNMA8B, POLR1D, POP1, PPP2R2B, PTGIR,
PYHIN1, RABL6, RANBP3L, RAPSN, RBP4, RBP5, RGPD6, RHOC, RIPPLY2, RLBP1, RNASEH2C, RPL36AL, RTN2, SEC14L5, SEPTIN12, SERPINE3, SFRP4, SIAH2, SKOR2, SLC22A9, SLC23A3, SLC25A41, SLC25A43, SLC25A45, SLC4A7,
SLC51B, SLC6A17, SLFN11, SOSTDC1, SPATA1, SPATA22, SPDEF, SPINK14, SPMIP9, SPTB, SRARP, SRGN, STAB1, STRADB, TAB2, TAS2R46, TBC1D23, TBX15, TCERG1, TCP11X2, TECRL, TENT5D, TIGIT, TMEM129, TMEM132E,
TMIGD3, TRIM10, TRIM7, TRIM73, TSSK4, UBE2F, UNC93A, USP26, USP31, VAV1, VWA7, VWC2L, XCL1, ZBED6, ZEB1, ZNF280B, ZNF324, ZNF789, ZNF860, ZP1

Silenced gene: YTHDF2
